AA-67-TF79_1uM
Homo sapiens, Harmonizome dataset NIBR DRUG-seq U2OS MoA Box Gene Expression Profiles

Dose=1uM, Warfarin, Vitamin K Epoxide Reductase (VKER, VKOR) Inhibitors targeting VKORC1 (Novartis, 54678486)

Link: https://pubchem.ncbi.nlm.nih.gov/compound/54678486
Set type: drug perturbation
Association: gene-drug perturbation associations by differential expression of gene following drug perturbation
Measurement: gene expression by RNA-seq

Increased expression (15):
RPL32, SRP14, RNF39, BUD31, CKLF, CLPP, UPP1, EIF4E2, RPS5, PPDPF, EIF6, LSM7, CST3, RPL31, NPM3

Decreased expression (46):
- LARP6 (La ribonucleoprotein 6, translational regulator)
- VMA22 (vacuolar ATPase assembly factor VMA22)
- PCLO (piccolo presynaptic cytomatrix protein)
- GNAZ (G protein subunit alpha z)
- WWP2 (WW domain containing E3 ubiquitin protein ligase 2)
- F2R (coagulation factor II thrombin receptor)
- FNDC4 (fibronectin type III domain containing 4)
- GLIS2 (GLIS family zinc finger 2)
- CMTM6 (CKLF like MARVEL transmembrane domain containing 6)
- STAT2 (signal transducer and activator of transcription 2)
- SNX18 (sorting nexin 18)
- KLHL25 (kelch like family member 25)
- TSPAN6 (tetraspanin 6)
- GLRX5 (glutaredoxin 5)
- PLCG1 (phospholipase C gamma 1)
- EIF2AK4 (eukaryotic translation initiation factor 2 alpha kinase 4)
- TXNRD1 (thioredoxin reductase 1)
- ATXN7L3 (ataxin 7 like 3)
- HDAC8 (histone deacetylase 8)
- SELENOS (selenoprotein S)
- NCAPD2 (non-SMC condensin I complex subunit D2)
- JUN (Jun proto-oncogene, AP-1 transcription factor subunit)
- ESYT2 (extended synaptotagmin 2)
- TCTN3 (tectonic family member 3)
- COA4 (cytochrome c oxidase assembly factor 4 homolog)
- CLPTM1L (CLPTM1 like)
- DCAF5 (DDB1 and CUL4 associated factor 5)
- ZNF704 (zinc finger protein 704)
- PLPBP (pyridoxal phosphate binding protein)
- TMEM167A (transmembrane protein 167A)
- TNNT2 (troponin T2, cardiac type)
- SPEG (striated muscle enriched protein kinase)
- TPT1 (tumor protein, translationally-controlled 1)
- PNPT1 (polyribonucleotide nucleotidyltransferase 1)
- BTBD1 (BTB domain containing 1)
- METTL23 (methyltransferase 23, arginine)
- NOL4L (nucleolar protein 4 like)
- RBL1 (RB transcriptional corepressor like 1)
- TENT5B (terminal nucleotidyltransferase 5B)
- NOTCH2 (notch receptor 2)
- TPM1 (tropomyosin 1)
- IFI27L1 (interferon alpha inducible protein 27 like 1)
- ZCCHC3 (zinc finger CCHC-type containing 3)
- AP3M1 (adaptor related protein complex 3 subunit mu 1)
- ATP6V1C1 (ATPase H+ transporting V1 subunit C1)
- ADAM9 (ADAM metallopeptidase domain 9)
